Organism: Homo sapiens
Source: Harmonizome dataset LINCS L1000 CMAP CRISPR Knockout Consensus Signatures
Set type: gene perturbation
Association: gene-gene associations by differential expression of gene A following perturbation of gene B
Measurement: gene expression by L1000 assay

Increased expression (250):
TIMM22 CSRP3 HERPUD1 EIF1AY MMP12 KDM5D HS2ST1 RPS4Y1 NTS PRKACB DCXR TMT1A SERPINB9 CLEC2B CLDN10 AQP4 PDE4B DDX3Y GPM6B ALDH6A1 NRGN ECI2 BMP4 ZDHHC6 ERAP2
SLC4A4 PRPF4 FGFR3 SLC2A4RG KLRB1 BPHL GPM6A WFDC1 NPR3 FBXO11 CLDN8 SLC22A4 XYLT1 CSGALNACT1 SATB2 NUP37 FABP7 PLPBP EPCAM CPA3 GNAQ NQO2 NUDT21 CNR1 GALNT12
SLC15A2 CCNF SRGN GJA1 PTPRZ1 SORD CPM CD2 NMU LMNB1 MAP2K6 CXADR CDCA4 ITK CD48 PRKCQ AK4 ATP5PD LEFTY1 NUCKS1 ANOS1 ITGAE NDP ITGB3BP UQCRC2
RCN2 BCL11A TRMT2B ERLIN2 CAMK2N1 EPHB2 IMPA2 LCP2 EFHC2 ALDH5A1 KRT1 DHFR GIMAP5 DAZAP2 ADAMDEC1 HAL SCRG1 RFNG ALDOC NEBL CYP4F3 S100A7 CCP110 FAR2 SLC3A1
SSBP2 HSD11B2 GLIPR1 COL1A2 KRT2 HPF1 PRIM1 SSR1 IFT52 CCNA2 MAGT1 HELLS CPS1 ALDH9A1 HSDL2 SAMSN1 SPARC CHKB DRC9 PPT1 DUT MAT2B BIRC5 COPS7A SLC17A3
SLC37A4 ATP5F1C CEP70 R3HDM2 SLC6A8 AUNIP DIRAS3 TMEM158 SULT1B1 RDX SAP30 KIF20A ASF1B NRN1 SLC26A2 NR3C2 BMX COX7B TNFSF10 AOC1 HMGN5 RBM3 IKBKE CSF2RB ASH2L
PDE4D NEK2 GSTO1 IQGAP2 C1orf115 NAAA DDHD2 RPS5 ZNF652 USP9Y ASF1A CLCA1 RNASEH2A LYRM4 TDP2 DHTKD1 MTARC2 NUDT4 SLC47A1 MRPL40 STXBP2 FTO RPA3 IL2RG UNG
MRPL42 TXNIP BHMT GPR171 LY75 UBE2NL ZNF184 NCAN METRN APOO OLFM4 ZNF204P RPA2 BNIP3L SKIC8 FZD3 LAIR2 GBA3 C8orf33 SOSTDC1 LORICRIN HSD17B6 SORL1 CD3E EAF2
MAPKAPK5-AS1 CCNE2 ZNF580 KCNJ2 CCK DAXX ASB13 OIP5 CHPT1 HAUS5 CYTIP HACD3 PTPRO EIF4B EVI2A VIPR1 COX16 TSPAN31 MPO PSMD10 AKAP7 MSX1 EGLN3 GABRB1 ATP5MC2
HGSNAT ATP8A1 UQCRH MSH2 LRRC19 ABCG2 PECR NDUFB5 NR2E1 TMEM14B KAT7 SELL AMACR SLC26A3 MT1F B3GNT1 DHRS11 TFDP1 CA4 MRPL39 EIF2D ADPRM ETV1 ABHD10 RFC5

Decreased expression (250):
SPRED2, HSPA1A, AZGP1, G0S2, FABP4, XIC, MX1, PEG10, ISG15, ECM1, KRT14, LY6E, APOD, DYNLL1, IFI27, EEF1A2, THBS4, IFIT1, GEM, KRT19, IRS1, TSPYL5, TM4SF1, COL14A1, BST2,
AKR1C2, MFAP5, ADO, HSPB8, SPINK1, CRYAB, IL1RN, SKIC2, TIMP3, DUSP5, LGALS3BP, CRABP2, CKM, GPX3, PSCA, FIS1, TXLNA, ADIPOQ, IGFBP6, SERPINB2, IFI6, AMDHD2, TIPARP, LAMA2, CEACAM6,
EMP1, ACSL1, AREG, TFF1, RBM47, RTN2, STK26, TBC1D9, RHOD, ELK3, SPRY2, LCP1, BEX1, CFB, TTN, MBNL2, TIMP1, DCN, LAMB3, JMJD6, TFPI2, LYPD1, PLAAT3, GNG11, FHL1,
NPY1R, TTC39A, PLK2, PLIN1, CDC34, CTSL, SEMA3C, MGLL, CFD, AKR1C1, TNNC2, TNNC1, GADD45A, IFIT3, TNNI2, KRT15, TRIO, RND3, STC2, RNPS1, FGB, ASNS, AKAP8L, KDM6A, INPP4B,
ELN, ADAMTS1, CDKN1A, CNPY3, KLHL41, AHR, SLCO4A1, PPL, MVP, PXDN, TNXB, SCUBE2, FN1, AMOTL2, TGM1, EPHA2, TXNRD1, TSPAN8, MXRA5, MDK, SETBP1, CLEC3B, PLPP2, SLC75A1, TIMM17B,
HMOX1, SQSTM1, DDX3X, FMOD, TNFRSF10B, ANGPTL4, MPRIP, GPNMB, PLXNB2, RET, CYBA, ADH1B, GSN, SGCE, SRPX, MYO1B, OBSL1, MN1, FBLN2, HSPH1, S100P, MEIS1, FILIP1L, MFAP4, ARPC1B,
CCN3, EPB41L3, CD320, DES, TENT5A, COL16A1, NAMPT, REC8, RARRES2, KRT7, TPD52L1, TNS1, SLIT2, HSPB7, CCNG2, ARHGAP29, PERP, FHL2, MYL11, CRISP3, COL15A1, ACTC1, MX2, FBLN1, E2F2,
SPON2, SAMD9, MEOX1, MYL1, GTPBP2, DGKD, SERPINB8, EHD3, CILP, OGN, MIR22HG, SCGB2A2, TNNI1, KLC1, ASPH, CXCL12, TUBB2B, GCNT3, ATF3, CYB5A, JAK1, GPRC5A, IRAK1, PPP1R1A, OXTR,
CYP1B1, HSD17B2, FGF13, CAV1, MBL2, IRF7, NELL1, MAEA, FGG, RGS5, TFF2, KIAA0232, PPARG, LAMB1, SOX11, MLPH, MET, HERC6, CHRDL1, DDR2, IFRD1, PTP4A3, C14orf132, CDV3, S100A4,
VGLL4, NPC1, FABP5, ACTA1, SLIT1, CEP15, ZFPM2, TMEM131L, LMNA, THBS2, PHLDA1, EIF4G3, KMT5B, IFI35, IGF2R, RCAN2, EIF3B, RBPMS, NGFR, DPT, PCOLCE2, PIEZO2, DPYSL2, DHRS2, PUDP

Gene set: BCAN
brevican. This gene encodes a member of the lectican family of chondroitin sulfate proteoglycans that is specifically expressed in the central nervous system. This protein is developmentally regulated and may function in the formation of the brain extracellular matrix. This protein is highly expressed in gliomas and may promote the growth and cell motility of brain tumor cells. Alternate splicing results in multiple transcript variants. [provided by RefSeq, Sep 2011] (NCBI Entrez Gene Database, 63827)
Link: https://ncbi.nlm.nih.gov/gene/63827
